Set: Ouabain
Species: Homo sapiens
Database: Enrichr library LINCS L1000 Chem Pert Consensus Sigs
Set type: genes differentially expressed after treatment with a drug or compound
Resource: https://maayanlab.cloud/sigcom-lincs/#/Download

Up-regulated or higher (242):
ADM, AFF4, AKAP8L, AKIRIN1, ANKRD11, APOLD1, AREG, ARID4B, ARPP19, ASXL1, ATF1, ATF3, ATP1B3, ATP6V0C, ATP6V1D, AZU1, BACH1, BAZ2B, BMP2, BRD2, BRD4, BTG1, BTG3, BUD31, CCL19,
CCL2, CCL20, CCN1, CCN2, CCNL1, CCNT1, CD55, CDK17, CDKN1A, CEACAM8, CENPE, CHIC2, CKS2, CLEC11A, CLK4, CNOT4, COL11A1, COQ10B, CPM, CRABP1, CRY1, CSRP2, CTSG, CXCL1, CXCL8,
CYP1A1, CYP1A2, CYP1B1, DCP1A, DDIT3, DLX2, DNMBP, DUSP1, EFNA1, EGR1, EGR3, EIF5A, ELANE, ELF1, EMP3, EREG, EZR, F2RL1, FAM53C, FBN2, FBXO11, FCN1, FNBP4, FNDC3B, FOS,
FOSB, FOSL1, FOXJ3, GABPB1, GADD45B, GEM, GLS, GPATCH8, GPRC5A, GSTM3, GSTP1, HBEGF, HES1, HHEX, HMGB2, HMGCS1, HNRNPH1, HNRNPL, ID2, ID3, ID4, IER2, IER3, IGF2BP2, IGF2BP3,
IKZF5, IL6, INHBA, JARID2, JMJD1C, JMJD6, JUN, JUNB, JUND, KAT6A, KBTBD2, KCNJ15, KDM3A, KDM5A, KDM5B, KDM6B, KHDC4, KLF10, KLF6, KLHL24, LAMTOR3, LDLR, LIF, MAFF, MAP1LC3B,
MCL1, MDM2, MMP9, MPO, MS4A1, MSX1, MT1E, MTF2, NAA15, NDEL1, NEU1, NFAT5, NFKBIB, NKX2-1, NPC1, NPIPB3, NR4A1, NR4A2, NR4A3, NUFIP1, NUP58, NXF1, OGA, ORC6, PDGFD,
PELI2, PER1, PHLDA1, PLAUR, PLOD2, PNISR, POLR1D, PPM1B, PPP1R15A, PRMT1, PSPC1, PTBP2, PTGS2, PTTG1, PUM1, RAB7A, RAPGEF2, RASSF1, RBM15, RBM25, RCOR1, REL, RELB, RGCC, RGS16,
RIT1, RLF, RP2, RRN3, RRP12, RRP8, RSF1, RSRC2, RSRP1, RYBP, SAT1, SCAF8, SCD5, SDC2, SEC62, SERINC1, SERPINB2, SERPINB9, SERPING1, SETD2, SFRP1, SINHCAF, SMAD3, SNAPC1, SPAG9,
SPRY1, SREK1, SRSF10, SRSF11, STK17A, STOM, SWAP70, TAC1, TCF7L2, TERF2IP, TEX10, THBS1, THUMPD2, TIPARP, TLK2, TNFAIP3, TNFRSF12A, TOP1, TSC22D2, TSPYL2, TUFT1, TXNIP, TXNL4B, U2SURP, UBE2C,
UBE2S, UFM1, UGCG, USP47, VAMP1, YRDC, YTHDC1, ZBED2, ZBTB43, ZFP36, ZMYM2, ZMYM5, ZNF136, ZNF160, ZNF331, ZNF430, ZNF721

Down-regulated or lower (243):
ABHD2, ACSL5, ADGRG2, ADO, AGAP1, AGGF1, AGR2, AGT, AHNAK2, AIMP2, AKR1B1, AKR1B10, AKR1C1, AKR1C2, AKR1C3, ALDH3A1, ALG6, ANGEL2, ANKRD46, ANXA4, APEX1, ARPC5, ASB13, ASF1A, ASNS,
ATMIN, ATP1A2, ATP2A2, ATP2B4, ATP5F1C, B4GAT1, BIN1, BNIP3, BRCA1, C1RL, C2CD5, CADPS2, CANT1, CAPN2, CAVIN3, CBR1, CBR3, CBS, CCDC51, CCNG1, CCT4, CDKN2C, CEP68, CFB, CHMP7,
CLDN10, COG2, COL6A1, COQ9, CPB1, CPNE3, CRISP3, CRYAB, CRYBG1, CSK, CSTA, CSTF2T, CX3CR1, CYBC1, DDIT4, DEFB1, DES, DHRS7, DNAJB1, DPYSL2, ECI2, EIF5, EPHX2, F8, FAM114A1,
FAR2, FBXW2, FCGBP, FKBP5, FKTN, FUT8, FXYD3, GABRP, GALNT12, GATM, GLOD4, GLRX, GPX2, HMGN4, HMOX1, HPGD, HSPA1A, HSPA2, HSPA6, HSPA8, IDH1, IFNGR1, IMP3, IMPA2, IQSEC1,
IRAK1, JADE2, JRKL, KAZN, KBTBD11, KCNS3, KCTD12, KDELR3, KEAP1, KLK3, KRCC1, LDAH, LEPROTL1, LGR5, LIPA, LPCAT4, LY75, MAF, MB, METTL5, MFAP3L, MKKS, MLH1, MLPH, MMP7,
MOCOS, MREG, MRPL15, MRPL34, MSMB, MSRB1, MTIF2, MUC5B, MYBPC1, NACC2, NDRG2, NDUFA8, NHERF1, NIT2, NKX3-1, NMI, NMRK1, NPTXR, NQO1, NR2F6, NRCAM, NSDHL, NUP37, NUPR1, PCYOX1L,
PDE4DIP, PDGFA, PIK3C2B, PIP4K2B, PIR, PLEKHF1, PLGRKT, PLXNA1, PMS1, PODXL, POP4, PPM1H, PPP1R3C, PRKACB, PRKCA, PRMT2, PROM1, PRUNE2, PSAT1, PSCA, PTER, PTP4A3, PTPRN2, PURA, PWP1,
RAP2A, RARRES1, RDH14, RIOX2, RNASE6, RNASET2, RNF187, RPP40, RPS4Y1, RPS6KA2, RRS1, SEMA5A, SERPINB5, SERPINB6, SESN1, SH3YL1, SIRT5, SLC24A1, SLC25A46, SLC35E2B, SLC37A4, SMAD1, SMARCA2, SORBS1, SPATA20,
STAMBP, STARD7, STATH, STEAP1, STEAP3, STN1, STOML2, SYNM, TBC1D16, TCN1, TFF1, THAP11, THYN1, TLE1, TMEM14A, TMEM187, TRAK2, TRIB2, TRIM14, TRIM29, TRMT1L, TSEN2, TSLIG3A, TSPAN8, TST,
TTLL1, TXNDC9, UBAC1, UBL4A, UNC50, VANGL1, VOPP1, WASHC3, WNT5A, XBP1, XPOT, ZBTB14, ZCCHC24, ZDHHC6, ZFP64, ZIC1, ZNF185, ZNF32
